AE-39-SG01_10uM
Homo sapiens, Harmonizome dataset NIBR DRUG-seq U2OS MoA Box Gene Expression Profiles

Dose=10uM, Methyl 2-(2-chlorophenyl)-2-(6,7-dihydrothieno[3,2-c]pyridin-5(4h)-yl)acetate, P2RY12 antagonist targeting P2RY12 (Novartis, 2806)

Link: https://pubchem.ncbi.nlm.nih.gov/compound/2806
Set type: drug perturbation
Association: gene-drug perturbation associations by differential expression of gene following drug perturbation
Measurement: gene expression by RNA-seq

Increased expression (4):
- MT2A (metallothionein 2A)
- TGM2 (transglutaminase 2)
- ATP6V0B (ATPase H+ transporting V0 subunit b)
- TIMP1 (TIMP metallopeptidase inhibitor 1)

Decreased expression (7):
SCD FDFT1 ACTG1 ERG28 AP1M2 LPIN1 TMSB4X
